Set: LTBP2
Species: Homo sapiens
Database: Harmonizome dataset LINCS L1000 CMAP CRISPR Knockout Consensus Signatures
Description: latent transforming growth factor beta binding protein 2. The protein encoded by this gene belongs to the family of latent transforming growth factor (TGF)-beta binding proteins (LTBP), which are extracellular matrix proteins with multi-domain structure. This protein is the largest member of the LTBP family possessing unique regions and with most similarity to the fibrillins. It has thus been suggested that it may have multiple functions: as a member of the TGF-beta latent complex, as a structural component of microfibrils, and a role in cell adhesion. [provided by RefSeq, Jul 2008] (NCBI Entrez Gene Database, 4053)
Link: https://ncbi.nlm.nih.gov/gene/4053
Set type: gene perturbation
Association: gene-gene associations by differential expression of gene A following perturbation of gene B
Measurement: gene expression by L1000 assay

Increased expression (250):
MAP7, SSBP2, CHIC2, GPM6B, KRT19, RGCC, KRT5, TACSTD2, LTF, CXCL10, GJA1, KRT14, RHOB, F2RL1, MRPS30, SCGB2A1, GLUL, C1QB, CD9, TSPAN13, NAT1, METRN, MED21, KANK1, CDKN1B,
CPA3, BTG3, PERP, S100A2, H2BC5, RCHY1, CD69, STOM, YWHAH, CXCL9, RRAGA, SLC39A8, CDCA4, KRT15, ADD3, SLC27A2, ETS2, ZNF586, ITPRID2, ALOX5, CD59, CDC37L1, CAPRIN1, ARG1, AQP3,
SGPP1, CKS2, B3GNT2, TNFAIP6, COL11A1, PRPF4, ALOX5AP, PTP4A1, HIPK3, PTBP3, VNN1, SCGB1D2, CCL14, CSRP3, EPCAM, CLDND1, PLEKHF2, NOTCH2, TEX30, KRT17, SORL1, ID1, ESRP1, DMTF1, MARCHF7,
CPM, ID3, REEP5, NID2, ANGPT1, RAPGEF5, TPD52, CLU, EXOC5, ATP6V1C1, PPP4R3A, TRAM1, CXADR, PPP2CB, SERPINA1, C1QA, EHF, NBPF10, RC3H2, KAZN, SLC30A1, OAT, KRAS, NFE2L2, DNAJA1,
RBBP8, MGAT2, SLC2A3, TXNIP, NPR3, SCGB2A2, ENPP4, BTG1, HSPA2, SPIN1, SPRED2, PAK1, H1-2, COPS7A, STAT3, TOPORS, CYTIP, FEM1C, ID4, NAMPT, HOXD1, AGPAT5, USP46, TGFB3, CHPT1,
CEACAM8, H2AC6, PELI1, SAP30, JMJD6, TAF9B, TMEM106B, RAB1A, ITGA6, WASHC4, PDGFRA, PPT1, AEBP1, SNAPC3, CLDN1, SLC39A6, FASTKD3, RND3, FNDC3A, S100A9, CLEC2B, DAZAP2, SLC1A1, PNO1, CD14,
ATP6V1B2, PDE4B, ADIRF, CNN3, TM2D1, PEX3, SAV1, CYP39A1, LRRC15, RAB14, GNAO1, BIRC3, NRIP3, PREPL, FAM107A, CCND2, PTER, NNT, GPD2, SNAI2, TPD52L1, MYB, TMEM267, SLC25A32, OLR1,
IGLL1, HOXB6, PDZD8, ARL2BP, CXCL14, CLC, RNF38, PTGER4, CXCL11, SLPI, NUDT21, PLAAT4, CXCL13, AUTS2, MGAM, CYBRD1, MMP8, PSPH, KLHL7, ANAPC10, NMD3, THAP1, CANX, IL13RA2, OGT,
CLGN, LYPLA1, ZNF165, NAB1, NDFIP1, HACD3, IL6ST, SELENOT, PTK2B, PRKAA1, ATAD2, SCARB2, MRPL42, STK17B, TPSAB1, SH3YL1, GBP1, VEZF1, NEFH, RCAN1, ODC1, POLR2K, SORD, TANK, HSD17B2,
MET, NUDT3, GLDC, SLC35D1, AOC1, GTF2I, CD38, DCN, DCK, NDNF, DCTN6, FIP1L1, ERG, RESF1, SLC15A2, DERL1, LAPTM4B, POLR3G, RPRD1A, SCRG1, MAP3K2, MS4A4A, PTPRZ1, MCL1, CYB5R4

Decreased expression (250):
ATP6V1D POLDIP2 TFF1 GNAS DES TESC SFTPA2 AKAP8 REG1A CRABP1 MUC5B AMDHD2 TGM2 TRPM4 AKR1B10 NCAM1 AMIGO2 SEMA3C CCND1 IGFBP5 TWF2 LYZ WDR7 MYBL2 PAN2
CES1 SRC OXTR FHL1 MAB21L2 EEF1A2 ADAT1 CDH2 NBEAL2 TFF3 PLA2G2A SEZ6L2 GOLGA8A FAM50A HSPB7 ACADVL ADAMTS1 MX2 DDR2 BEX3 DDAH2 SLC67A1 PIM1 SPON2 RAMP1
BPIFA1 SCD5 CAPG RASSF2 CPQ ACTC1 CHGB MVP MUC5AC FLNC PTGIS CORO1B CD200 OPHN1 LYPD1 GREM1 FILIP1L ACTN2 FPGS CDK2AP2 PCP4 DEFB4A PNMA2 RPS4Y1 TNNC1
ALDH3A1 TNNT1 TM7SF2 SCARB1 TNNC2 MBOAT7 ITGA3 DUOX2 L1CAM SLC6A14 SERPINB6 ACTG2 NPEPL1 LDB3 THBS3 CEACAM7 GCNT3 RPS6KA1 TPM2 LCN2 TNXB CEACAM5 KLHDC4 TST TCIRG1
LPP ADAMTS5 EPS8L3 DNAJB6 PPP1R1A QSOX1 IRF8 TNFSF13 TYRP1 EFNB3 CREB3L1 CNN1 LMOD1 GABBR1 COQ8A GRINA LGALS4 FZD2 REG3A PDZK1IP1 SLC25A1 MAL TFPT SLC4A2 CRNN
RELN CSK RNASET2 ODAM PLXNA1 AIP MUC4 PPP2R3A SORBS3 RNF167 ABCC3 POSTN MEIS2 GRAMD1B ZFPM2 SYNM CHRNA3 SLC2A4RG AP1G2 MGLL MYL11 ALDH7A1 HSPB8 CIB2 KIF2C
CALHM2 SEC61A1 EPHA2 MDK HAND2-AS1 HDLBP PEG3 PKD1P1 PENK RRBP1 MTMR11 SSH3 MT2A PDLIM7 AURKB ARPC4 PLK1 ZFHX4 CLIP2 MT1H NINL HACL2 GMDS SFTPB LRRFIP1
GPC3 HS3ST2 FGFR1 PLEKHJ1 UNC93B1 RRP12 HOXC6 ALDOA SLC5A6 MAPKAPK2 SMTN IKBKE ACTA1 FIS1 MT1G PKN1 RBCK1 STMN2 SEMA4C TCAP LOXL2 ADGRL2 PLN PLOD3 MAP2K5
DHRS9 MEN1 TNS1 IMPDH1 LTBP2 ACTMAP THBS4 CCL21 ELK3 BEX1 CTSE PIK3C2B INPPL1 ZNF185 PLXND1 CCDC28B KCNMB1 PACSIN3 SNAP25 RHCG MICAL1 HMG20B MYH7B RAD9A TSPOAP1
SERPINB8 IDH2 MYOZ1 LDOC1 AKT1 THYN1 GOLGA3 SEC24C TMEM255A NFATC1 INA CST3 ACOX3 COL6A1 ABHD2 SST ZC2HC1A MYL1 ABL1 KIFC1 NECTIN2 PKMYT1 GSDME MOXD1 MGP
